# tetramisole-4587

Organism: Homo sapiens
Source: Harmonizome dataset CMAP Signatures of Differentially Expressed Genes for Small Molecules
Set type: small molecule perturbation
Association: gene-small molecule associations by differential expression of gene following small molecule perturbation
Measurement: gene expression by microarray

Increased expression (100):
ACSBG1, ACSM3, ADTRP, APBB1, ARID3A, ASB1, ATP2A3, BAAT, BSN, CAMK2B, CAMKMT, CAV2, CD8B, CHRNB1, CLCN7, CLEC10A, CLEC4A, CLTB, CLTCL1, COL4A6, CPLANE1, CREBZF, CROCCP3, CYP2J2, DCTN1,
DLX2, DTNA, EGR2, ERGIC3, ESRRG, FBXL18, GNG7, GNPTAB, HS3ST1, ICOSLG, ISG20L2, KANSL1L, KLHL20, KRIT1, LAX1, LIG4, LRRN3, MAK, MAP3K13, MAPK11, MC1R, MCTP2, MEAK7, MINAR1, MINDY2,
MTA2, MTUS1, MX1, MYBPH, NDUFB7, NFRKB, NOL10, NTRK1, NUP214, OAZ3, OPRPN, PAK1, PCDH12, PDGFRA, PIP5K1A, PITX1, PMCHL1, PRPH2, PSD4, PTPRU, RAB6A, RB1, RGS10, RIN3, RNASE2,
RNGTT, RPL10L, SARM1, SDHB, SERHL2, SGCD, SKP2, SMARCA2, SPTBN1, SPTBN5, STRN, TET3, TGFB2, THEMIS2, TM4SF5, TPM3, TRIM49, UPK1B, WIPF1, WNT3, WSB1, YIF1B, YTHDC2, YWHAH-AS1, ZNF287

Decreased expression (99):
NUP62CL ZNF813 CNKSR1 CORO1A KRT86 SMPDL3B OSMR IFNA14 PLEKHM2 TSC22D4 GALNT14 RNF126P1 CDIP1 ARHGAP12 PRB3 H4C1 VN1R1 HDAC7 USP19 HROB CDADC1 MT1M PDE6C SYNE3 TSPAN2
CHRDL1 C10orf88 USP20 CIDEB CSRNP3 JUNB OLFML2A LINC00597 ZNF253 NHEJ1 ZNF180 IL4R SULT1B1 ZNF37BP TUBA3C PRPH LY6D NT5M RELB ZNF747 P2RY6 TIMP2 DEPTOR IFIT3 HYAL3
EN2 PLEKHB1 ZC3H12A FKBP10 C1R MYL9 FBRS IPPK MAST3 ZNF76 HDAC11 MAGEH1 SPEG PCYT2 APBB3 ZNF343 CBX7 RHBDF2 NOL12 TPCN1 ZNF334 RANBP17 ST6GALNAC2 TSKU SECISBP2
MN1 INCENP TAOK1 CNTNAP3B CINP GPX2 HOXC4 MBL1P ACADSB SLC9A2 LDAF1 ESM1 ZFHX3 CCNJL KLHL36 HSPA1L OSBP2 VGF AGPAT4 PROX1 MRNIP RIN1 VEZT MRM1
